Gene set: SA-1472542
Species: Homo sapiens
Database: Enrichr library LINCS L1000 Chem Pert Consensus Sigs
Set type: genes differentially expressed after treatment with a drug or compound
Resource: https://maayanlab.cloud/sigcom-lincs/#/Download

Up-regulated or higher (250):
DLGAP5, BAAT, DKK1, HYAL1, FBXO21, PER3, HEATR1, NXF3, HLA-DMA, ADH5, ERBB4, SELENOW, PAGE4, HMGN3, IRF8, BTG3, AUTS2, PNOC, EPB41L4B, HACD1, CAPG, MTAP, SPEN, PAICS, FST,
PALLD, FSCN1, AKR1B10, GPX2, AP1M2, BIK, ST6GAL1, CHMP4A, PIK3C2B, CKB, UGT2B17, CRYBG1, SLCO1B3, LCE2B, TSPYL5, CADM1, CAAP1, NDC80, SLC38A1, DACH1, ANXA9, FXYD3, FXYD2, BUB1, ZBTB5,
RAB13, EDC3, IFRD2, NEBL, SCGB1A1, ALCAM, STARD7, MRPS16, SLC5A6, CPB2, METTL8, HELLS, NUPR1, SDC4, CDC25B, GPSM2, TIMCC, IDH2, VPS72, ARPC5, SYBU, PTGES, SST, SRM, MSH6,
DSG1, MCM10, SLC35E2B, TFF1, CCNA1, PPA1, MMP7, C4BPB, DNA2, ITPRID2, SERPINI1, ATP10B, GRAMD1C, GLO1, POLG2, ALDH3B2, CPE, FLG, AREG, RRAS2, SH3BP4, PTPRZ1, CLDN1, CHN1, ANK3,
CD79A, EPCAM, IGFBP2, SPC25, ATF5, QDPR, HLA-DQA1, SOX9, WT1, CUX2, IFNGR1, KCNJ16, CHEK1, GSPT2, IL13RA2, SULT1C2, NUSAP1, ADAM28, DSC1, ID1, SHCBP1, POF1B, KLK5, KRT14, GUF1,
TAGLN, IL32, KLK7, TRIM29, ACAT2, KRT5, TRIO, LAMP3, SORL1, NDP, RNF167, UBE2J1, CRABP1, TARP, PLK1, PKM, LYPD1, MACF1, ELOVL4, PTK2, S100A10, P3H2, DCK, ESRP2, MUC1,
TAF9B, AGPAT5, MT1E, ALDH3A1, NPR3, TRMT5, ADIRF, ASPM, NLRP2, ANGPT1, SPDEF, AZGP1, UBE2E3, WSB2, F2RL1, CYP1A1, COMP, PKP1, IFT74, CBS, SLC39A8, BRIP1, FOLR1, RNF186, ALDH7A1,
CA12, MYO5C, CCN2, SERPINB2, ZBED5, ENOPH1, AGR2, LMAN1, CSRP1, PGC, PIEZO1, VAMP8, KRCC1, SFN, CHI3L1, STX1A, ID3, LDAH, EXOC5, SET, ALOX15B, CXCL9, PAWR, KCTD14, KIF23,
MCCC1, DYNLT1, SRSF1, ACTA1, HLA-DOB, DSG2, COL9A2, SMAD6, MYO1B, TMPRSS3, ODC1, PAPSS1, SMAD1, KRT17, BEX3, S100A14, BAALC, ACOT9, INA, L1TD1, SNX7, NPEPL1, SIGMAR1, FABP7, TXNDC9,
ITGA6, CYP4F11, LTBP1, POSTN, GAL, HYOU1, PRDX4, CALML5, IFI30, ALDH1B1, DCXR, KLK2, TFPI2, PRPF4, ZNF532, IVD, CNTNAP2, CCN1, SUMO3, GGH, TJP2, KIF18A, SAMD4A, TAGLN2, PLAU

Down-regulated or lower (243):
ABCA8, ABCF1, ADIPOQ, ADM, AHSP, AKAP12, ALOX5AP, APOBEC3G, ARG2, ARMCX3, ASB8, ASPN, ATF1, BAG6, BBX, BCL2A1, BLVRB, BRD2, C3, C5AR1, C7, CAMK1, CASP2, CCDC59, CD14,
CD164, CD36, CD52, CD53, CD55, CD74, CD83, CD93, CDC20, CDKN1C, CEACAM1, CFD, CHRDL1, CLEC11A, CLEC2B, CLIC2, COL14A1, COL18A1, COX7A1, CPM, CPQ, CRISP3, CRK, CTNNB1, CTSL,
CTSZ, CXCL12, CXCL8, CYBB, CYTIP, CYTL1, DBN1, DCN, DCP1A, DCT, DDIT3, DDR2, DEPTOR, DERL1, DLK1, DNAJB1, DPP4, ECM2, EFEMP1, EIF2S3, EMC3, EPB41L2, EPB41L3, EPHA3, EPHX1,
F13A1, FABP4, FAXDC2, FBLN1, FCER1A, FCGR2A, FCGR2B, FGF9, FGL2, FHL1, FKBP1B, FOXO1, FZD2, G0S2, G3BP1, GAD1, GALNT11, GALNT12, GASK1B, GCA, GMFG, GNAS, GNS, GOLT1B, GPATCH8,
GPC3, GPC4, GREM1, GULP1, GYPC, HBB, HBD, HCLS1, HLA-A, HLA-B, HLA-DRB1, HMG20B, HNRNPH1, HNRNPL, ICAM1, IER5, IFITM2, IFITM3, IFRD1, IGBP1, IL6, IL7R, ITGA5, ITGAM, ITIH5,
ITM2A, KCNE4, KCNS3, KIT, KLRB1, LAMB1, LCN2, LEF1, LGALS8, LOXL2, LTF, LXN, LYVE1, LYZ, MAF, MAN1C1, MAP2K5, MAST2, MGAT4A, MKNK2, MNDA, MPO, MS4A4A, MSX1, MYLIP,
NAMPT, NCAM1, NID2, NMU, NRIP3, NUTF2, OGN, ORAI3, P2RX4, PCCB, PCGF2, PCTP, PDE2A, PDGFRA, PDGFRL, PDP1, PDZRN3, PEG3, PHLDA1, PHYH, PIK3C3, PITX1, PLAT, PLIN3, PLXDC1,
PLXNC1, PPP1R15A, PPP1R1A, PPP2R3C, PRAME, PRDX2, PRG2, PRKAR2B, PROM1, PTGIS, PTPRE, PTPRN2, QKI, RAF1, RAP1GAP, REEP5, RGS1, RGS2, RNASE1, RNF13, RPL36, RYBP, S100A8, S100A9, S100P,
SERPINB1, SERPINB9, SFRP1, SFRP4, SGCE, SLC12A8, SLC2A10, SLC2A3, SMARCA1, SMC1A, SPINK1, SPOCK1, SRC, SRGN, SRPX, TAC1, TACC1, TBL1X, TCEA2, TENT5C, TGFBR3, TKT, TNIP2, TREM1, TXNIP,
UBE2D1, UBE2E1, UBQLN2, UROD, VAMP2, VCAN, VIM, VLDLR, WIPF1, WSB1, YWHAB, ZEB2, ZFHX4, ZFP36L1, ZNF136, ZNF394, ZNF430, ZNF91
